# GSE141093 1 V 0 DEXTRAN MOUSE

Organism: Mus musculus
Source: Enrichr library RummaGEO DrugPerturbations 2025
Set type: genes differentially expressed after treatment with a drug or compound
Resource: https://rummageo.com/

Down-regulated or lower (5):
- Arid1b (AT-rich interaction domain 1B)
- Csnk1e (casein kinase 1, epsilon)
- Pafah1b2 (platelet-activating factor acetylhydrolase, isoform 1b, subunit 2)
- Pik3cd (phosphatidylinositol-4,5-bisphosphate 3-kinase catalytic subunit delta)
- Tmem183a (transmembrane protein 183A)

Study: GSE141093
